Gene set: BRD-K61737877_VEGF Receptor 2 Kinase Inhibitor IV_HA1E_24.0_h_10.0_um
Species: Homo sapiens
Database: Harmonizome dataset LINCS L1000 CMAP Signatures of Differentially Expressed Genes for Small Molecules
Set type: small molecule perturbation
Association: gene-small molecule associations by differential expression of gene following small molecule perturbation
Measurement: gene expression by L1000 assay

Increased expression (50):
- MT1G (metallothionein 1G)
- KMO (kynurenine 3-monooxygenase)
- IRF8 (interferon regulatory factor 8)
- CYC1 (cytochrome c1)
- CXCL14 (C-X-C motif chemokine ligand 14)
- S100A12 (S100 calcium binding protein A12)
- STAR (steroidogenic acute regulatory protein)
- TSPYL5 (TSPY like 5)
- CCND2 (cyclin D2)
- KIF5C (kinesin family member 5C)
- SCRG1 (stimulator of chondrogenesis 1)
- PRAME (PRAME nuclear receptor transcriptional regulator)
- BCL11A (BCL11 transcription factor A)
- TACSTD2 (tumor associated calcium signal transducer 2)
- MT1X (metallothionein 1X)
- SFTPC (surfactant protein C)
- TSPAN7 (tetraspanin 7)
- TSPAN1 (tetraspanin 1)
- CDC42EP3 (CDC42 effector protein 3)
- SLC39A8 (solute carrier family 39 member 8)
- IGFBP2 (insulin like growth factor binding protein 2)
- CKB (creatine kinase B)
- TUBB6 (tubulin beta 6 class V)
- STOM (stomatin)
- 1060P11.3
- PLTP (phospholipid transfer protein)
- DSC2 (desmocollin 2)
- SLC4A4 (solute carrier family 4 member 4)
- SFRP1 (secreted frizzled related protein 1)
- PLCB1 (phospholipase C beta 1)
- EFEMP1 (EGF-like fibulin extracellular matrix protein 1)
- WIF1 (Wnt inhibitory factor 1)
- CA1 (carbonic anhydrase 1)
- EDN3 (endothelin 3)
- TMT1A (thiol methyltransferase 1A)
- MT1M (metallothionein 1M)
- AMACR (alpha-methylacyl-CoA racemase)
- PPP1R3C (protein phosphatase 1 regulatory subunit 3C)
- AQP3 (aquaporin 3 (Gill blood group))
- PRSS21 (serine protease 21)
- COMT (catechol-O-methyltransferase)
- PLPP2 (phospholipid phosphatase 2)
- POU4F1 (POU class 4 homeobox 1)
- KRT6A (keratin 6A)
- GPM6B (glycoprotein M6B)
- LAMP5 (lysosome associated membrane protein 5)
- TMEM45A (transmembrane protein 45A)
- P3H2 (prolyl 3-hydroxylase 2)
- TGM2 (transglutaminase 2)
- TRIM2 (tripartite motif containing 2)

Decreased expression (41):
- ACD (ACD shelterin complex subunit and telomerase recruitment factor)
- ANGPTL2 (angiopoietin like 2)
- ANPEP (alanyl aminopeptidase, membrane)
- CAMK2N1 (calcium/calmodulin dependent protein kinase II inhibitor 1)
- CHRDL1 (chordin like 1)
- COL1A1 (collagen type I alpha 1 chain)
- COL6A1 (collagen type VI alpha 1 chain)
- COL6A2 (collagen type VI alpha 2 chain)
- CPE (carboxypeptidase E)
- CYTH1 (cytohesin 1)
- DDX3Y (DEAD-box helicase 3 Y-linked)
- DEPP1 (DEPP autophagy regulator 1)
- DHRS2 (dehydrogenase/reductase 2)
- EIF1AY (eukaryotic translation initiation factor 1A Y-linked)
- ENPP1 (ectonucleotide pyrophosphatase/phosphodiesterase 1)
- F13A1 (coagulation factor XIII A chain)
- FABP4 (fatty acid binding protein 4)
- FBN1 (fibrillin 1)
- GAS1 (growth arrest specific 1)
- HSP90AA1 (heat shock protein 90 alpha family class A member 1)
- IER3 (immediate early response 3)
- ITGAV (integrin subunit alpha V)
- KRT19 (keratin 19)
- MMP2 (matrix metallopeptidase 2)
- MXRA5 (matrix remodeling associated 5)
- NQO1 (NAD(P)H quinone dehydrogenase 1)
- OLFML2B (olfactomedin like 2B)
- PAK1 (p21 (RAC1) activated kinase 1)
- RAB11FIP1 (RAB11 family interacting protein 1)
- RBM3 (RNA binding motif protein 3)
- RGS1 (regulator of G protein signaling 1)
- RPS4Y1 (ribosomal protein S4 Y-linked 1)
- SELENOP (selenoprotein P)
- SEPTIN11 (septin 11)
- SLC7A11 (solute carrier family 7 member 11)
- TIMP3 (TIMP metallopeptidase inhibitor 3)
- TIPARP (TCDD inducible poly(ADP-ribose) polymerase)
- TUBB2A (tubulin beta 2A class IIa)
- TYRP1 (tyrosinase related protein 1)
- ZNF430 (zinc finger protein 430)
- ZNF91 (zinc finger protein 91)
